Set: Mapping Allelome Tissue-Specific Allelic GSE75957 16
Species: Mus musculus
Database: Enrichr library RNAseq Automatic GEO Signatures Mouse
Study: GSE75957
Set type: genes differentially expressed between conditions of a GEO RNA-seq study

Up-regulated or higher (250):
6430548M08Rik, Abca8a, Acacb, Acp3, Acsl1, Acss1, Adh1, Agt, Alcam, Aldh2, Aldh6a1, Amy1, Ano1, Apoe, Arfgef3, Arhgap5, Arhgef28, Asns, Atm, Atp1a1, Atp1b1, Atp8b1, Auh, Azin1, B2m,
B4galnt3, BC048546, Bglap3, Bicd1, Blzf1, Bpifa2, C3, Ca6, Cab39l, Cask, Cat, Ccdc107, Ccl28, Ccpg1, Cd24a, Cd44, Cdo1, Ces1d, Cflar, Chd9, Chmp4c, Chpt1, Cidea, Ckmt1, Cldn3,
Clec2d, Clstn1, Cped1, Cracr2b, Creb5, Crisp1, Ctsc, Ctsh, Ctss, Dbp, Dcn, Dcpp1, Dcpp2, Dcpp3, Dennd2d, Deptor, Dgka, Dhrs7, Dmd, Dnase1, Dock10, Dpp4, Edem3, Egf, Elf5,
Ell2, Epcam, Ephx1, Erbin, Ero1b, Etv1, Exph5, F5, Fabp4, Fmn1, Fry, Fxyd3, G0s2, Galnt3, Galnt7, Gas6, Gcnt1, Ggh, Ghr, Gk, Glul, Gm21769, Gm37515, Gm42669, Gne,
Gpam, Gpd1l, Gpr155, Gprc5b, Gpt2, Grk3, Hdac11, Herpud1, Cpd, Hsd11b1, Ifi27, Irf6, Itpr2, Ivns1abp, Jam2, Jtb, Kansl1l, Kat2b, Katnip, Kcnk1, Kcnn4, Kdm7a, Kif1b, Klf9, Klhdc7a,
Klk1, Klk1b22, Klk1b26, Klk1b4, Klk1b8, Klk1b9, Lman1, Lman1l, Lpin1, Lratd2, Mal2, Man2b1, Map2, Mbnl1, Me3, Meis1, Mfap3l, Mfsd6, Mia2, Mindy2, Mmut, Msi2, Mtrnr2l7, Mucl1, Mucl2,
Myo5c, Naaladl2, Nans, Nbas, Nbea, Ncald, Ncapd2, Nfib, Nipal2, Nnt, Nr1d2, Nucb2, Oat, Oxct1, P2rx4, Padi2, Pam, Pank1, Pcmtd1, Pde3b, Pde4d, Phkb, Phyh, Pik3r1, Pim3,
Plcb4, Pon3, Ppm1k, Ppp1r3c, Prkar2b, Prlr, Prom2, Prss23, Prxl2a, Pten, Rab27a, Rab27b, Rab3d, Rabgap1l, Rap1gap2, Rasef, Rbl2, Rcn1, Reep5, Retreg1, Rexo2, Rhoq, Rpl36al, Rpl37, Rragd,
S100a1, Scd1, Scgb2b27, Sec11c, Sec23b, Sema3c, Serp1, Serpinb6a, Sft2d2, Sh3bgrl, Slc12a2, Slc16a7, Slc1a3, Slc25a5, Slc60a1, Smgc, Smim14, Smpdl3a, Smr3a, Sntb1, Sod2, Sorbs2, Sorl1, Spire1, Sppl2a,
Sptbn2, Stag2, Stard10, Stk39, Tc2n, Tceal8, Tef, Tent5c, Tex15, Tfcp2l1, Lcp1, Tpd52, Trabd, Tram1, Trim2, Trim24, Trip11, Tspan12, Tspan13, Uap1, Unc13b, Usp54, Vopp1, Yipf6, Zbtb20

Down-regulated or lower (250):
2900026A02Rik Abcb1b Actg1 Actn4 Actr2 Adcy7 Adgrf5 Adgrg1 Afap1 Afap1l2 Alpl Amot Amotl2 Anapc2 Ankrd13a Ankrd33b Anp32b Anxa2 Anxa4 Anxa5 Ap2a2 Aprt Arf2 Arhgap10 Arhgap31
Arhgef1 Arhgef6 Arpc2 Ass1 Atp11a Atxn10 Baz2a Bbx Brd3 Brd4 Bsg C2cd2 Cald1 Cd93 Cdh3 Cdh5 Cdkn1c Cfl1 Clip2 Cmtm4 Col4a1 Col4a2 Creb3 Cts6 Ctsj
Ctsq Cul4b Cul7 Cyb5r3 Ddb1 Dlg5 Dlgap4 Dnaja1 Dnmt3a Dsc2 Dysf Ehd1 Eif1 Epas1 Eps8l2 Ets2 Exoc3l4 Ezr F2r Fabp3 Fam168a Fbxl19 Fbxo21 Fermt2 Fkbp1a
Flnb Fn1 Gapdh Gjb2 Gm11410 Gm15459 Gm2a Gm8797 Gnai2 Gnb1 Gng12 Grb10 Hbb-bt Helz Hmgn2 Hmgn5 Hnrnpa1 Hsp90aa1 Hsp90ab1 Hspb1 Hspg2 Igf2 Inf2 Iqsec1 Itga5
Jade3 Jup Kank1 Kazn Khnyn Klf6 Klhl13 Krt19 Krt7 Krt8 Lama5 Lamb1 Lamb2 Lamc1 Las1l Lasp1 Ldhb Lepr Lgals1 Lgals3 Lgals9 Lgalsl Maged1 Maged2 Map4k4
Marcksl1 Mbnl3 Mdh2 Mest Mfge8 Morc4 mt-Cytb Mta3 Psap Mtmr4 Mvp Myadm Myh10 Myh9 Myl12a Myo18a Myo1b Natd1 Ndrg1 Nectin2 Niban2 Nid1 Nid2 Noct Nrk
Nxf7 Obsl1 Odc1 Otud5 Pakap Parm1 Parp4 Pcbp1 Pdlim1 Pea15a Peg10 Peg3 Pex5 Phf8 Phlpp2 Plagl1 Plbd1 Plekha6 Plekha7 Plxnb1 Podxl Poldip3 Polg Prl2b1 Prrc2a
Psmd2 Pxn Rac1 Rap2c Rapgef1 Rbbp7 Rbms1 Rbms2 Rflnb Rnf4 Rnf44 Rps16 Rxra Rybp S100a6 Sdc1 Sema4d Septin8 Septin9 Serpinb9b Serpinh1 Sfmbt2 Sin3b Slc13a4 Slc16a1
Slc2a1 Slc30a1 Slc38a1 Slc38a4 Slc38a6 Slc39a14 Slc40a1 Slc4a2 Slc6a6 Slc7a1 Slc7a5 Smtn Snx9 Sparc Spen Stard8 Tagln2 Tbrg1 Tdrp Tfrc Tgfbr3 Tgm2 Thbd Tinagl1 Tln1
Tmem150a Tnfaip2 Tpcn1 Tpm4 Trim25 Trip12 Trrap Tuba1a Tuba1b Uaca Uba6 Ubb Ube2h Ube2o Ube2z Unc5b Vasp Vat1 Vcl Ywhab Ywhag Zfp568 Zfp655 Zim1 Zwint
